# BRD-K14711204_4-(4-hydroxy-2,6-dimethylheptan-4-yl)-N,N-diphenyl-1H-1,2,3-triazole-1-carboxamide_VCAP_6.0_h_10.0_um

Organism: Homo sapiens
Source: Harmonizome dataset LINCS L1000 CMAP Signatures of Differentially Expressed Genes for Small Molecules
Set type: small molecule perturbation
Association: gene-small molecule associations by differential expression of gene following small molecule perturbation
Measurement: gene expression by L1000 assay

Increased expression (41):
- CRYBG1 (crystallin beta-gamma domain containing 1)
- TM7SF2 (transmembrane 7 superfamily member 2)
- SC5D (sterol-C5-desaturase)
- ACLY (ATP citrate lyase)
- VCAN (versican)
- SQLE (squalene epoxidase)
- FADS1 (fatty acid desaturase 1)
- SLC2A3 (solute carrier family 2 member 3)
- DHCR7 (7-dehydrocholesterol reductase)
- INSIG1 (insulin induced gene 1)
- CDKN1A (cyclin dependent kinase inhibitor 1A)
- HMGCS1 (3-hydroxy-3-methylglutaryl-CoA synthase 1)
- MET (MET proto-oncogene, receptor tyrosine kinase)
- STX1A (syntaxin 1A)
- HMGCR (3-hydroxy-3-methylglutaryl-CoA reductase)
- ME1 (malic enzyme 1)
- FDPS (farnesyl diphosphate synthase)
- ACAT2 (acetyl-CoA acetyltransferase 2)
- RDH11 (retinol dehydrogenase 11)
- NHERF1 (NHERF family PDZ scaffold protein 1)
- LSS (lanosterol synthase)
- CD55 (CD55 molecule (Cromer blood group))
- DUSP3 (dual specificity phosphatase 3)
- IGHM (immunoglobulin heavy constant mu)
- IDI1 (isopentenyl-diphosphate delta isomerase 1)
- ADIPOR2 (adiponectin receptor 2)
- CYP1B1 (cytochrome P450 family 1 subfamily B member 1)
- ANKRD10 (ankyrin repeat domain 10)
- NSDHL (NAD(P) dependent 3-beta-hydroxysteroid dehydrogenase NSDHL)
- SCD (stearoyl-CoA desaturase)
- TFF1 (trefoil factor 1)
- MSMO1 (methylsterol monooxygenase 1)
- CD24 (CD24 molecule)
- FDFT1 (farnesyl-diphosphate farnesyltransferase 1)
- DHCR24 (24-dehydrocholesterol reductase)
- EBP (EBP cholestenol delta-isomerase)
- CYP51A1 (cytochrome P450 family 51 subfamily A member 1)
- GLRX (glutaredoxin)
- 1060P11.3
- SOBP (sine oculis binding protein homolog)
- LDLR (low density lipoprotein receptor)

Decreased expression (6):
TWIST1 MFAP2 TUSC3 DDX17 GUCY1A1 SRRM2
